Set: Nafamostat
Species: Homo sapiens
Database: Harmonizome dataset DeepCoverMOA Drug Mechanisms of Action
Link: https://pubchem.ncbi.nlm.nih.gov/compound/4413
Set type: drug perturbation
Association: gene-small molecule associations by differential expression of gene following small molecule perturbation
Measurement: protein expression by mass spectrometry

High expression (98):
- NR1D2 (nuclear receptor subfamily 1 group D member 2)
- ZNF799 (zinc finger protein 799)
- RPP21 (ribonuclease P subunit p21)
- ZSCAN25 (zinc finger and SCAN domain containing 25)
- PARP3 (poly(ADP-ribose) polymerase family member 3)
- GAS2L1 (growth arrest specific 2 like 1)
- SP4 (Sp4 transcription factor)
- FYRD1 (FYRN and FYRC domains INO80 complex interactor 1)
- EEF1A1 (eukaryotic translation elongation factor 1 alpha 1)
- YJU2B (YJU2 splicing factor homolog B)
- WHR1 (winged helix repair factor 1)
- RCHY1 (ring finger and CHY zinc finger domain containing 1)
- ABHD18 (abhydrolase domain containing 18)
- NAA20 (N-alpha-acetyltransferase 20, NatB catalytic subunit)
- VPS13A (vacuolar protein sorting 13 homolog A)
- NPRL2 (NPR2 like, GATOR1 complex subunit)
- UPF3A (UPF3A regulator of nonsense mediated mRNA decay)
- LTBP1 (latent transforming growth factor beta binding protein 1)
- UPRT (uracil phosphoribosyltransferase homolog)
- DDN (dendrin)
- EEF2KMT (eukaryotic elongation factor 2 lysine methyltransferase)
- ZNF776 (zinc finger protein 776)
- TNNI2 (troponin I2, fast skeletal type)
- BTBD3 (BTB domain containing 3)
- SUPT4H1 (SPT4 homolog, DSIF elongation factor subunit)
- LSM5 (LSM5 homolog, U6 small nuclear RNA and mRNA degradation associated)
- MPV17L2 (MPV17 mitochondrial inner membrane protein like 2)
- TMUB2 (transmembrane and ubiquitin like domain containing 2)
- TBC1D12 (TBC1 domain family member 12)
- ASB1 (ankyrin repeat and SOCS box containing 1)
- TTC38 (tetratricopeptide repeat domain 38)
- GALNT14 (polypeptide N-acetylgalactosaminyltransferase 14)
- TSPAN31 (tetraspanin 31)
- TTBK2 (tau tubulin kinase 2)
- H3C15 (H3 clustered histone 15)
- ABCB1 (ATP binding cassette subfamily B member 1)
- DPY30 (dpy-30 histone methyltransferase complex regulatory subunit)
- LMLN (leishmanolysin like peptidase)
- ATP1A4 (ATPase Na+/K+ transporting subunit alpha 4)
- LEPROTL1 (leptin receptor overlapping transcript like 1)
- CFAP410 (cilia and flagella associated protein 410)
- HBA1 (hemoglobin subunit alpha 1)
- AMD1 (adenosylmethionine decarboxylase 1)
- LARP6 (La ribonucleoprotein 6, translational regulator)
- RHOB (ras homolog family member B)
- FBXO45 (F-box protein 45)
- TOP1MT (DNA topoisomerase I mitochondrial)
- C9orf72 (C9orf72-SMCR8 complex subunit)
- PLAU (plasminogen activator, urokinase)
- RNF145 (ring finger protein 145)
- MCTS2 (MCTS family member 2)
- C14orf93 (chromosome 14 open reading frame 93)
- UNC13C (unc-13 homolog C)
- SCRN3 (secernin 3)
- ZNF316 (zinc finger protein 316)
- DBT (dihydrolipoamide branched chain transacylase E2)
- ANK2 (ankyrin 2)
- ZNF7 (zinc finger protein 7)
- AHNAK2 (AHNAK nucleoprotein 2)
- OBSL1 (obscurin like cytoskeletal adaptor 1)
- ZBTB44 (zinc finger and BTB domain containing 44)
- HNRNPC (heterogeneous nuclear ribonucleoprotein C)
- SPHK2 (sphingosine kinase 2)
- KLHL15 (kelch like family member 15)
- FGF2 (fibroblast growth factor 2)
- CDKN3 (cyclin dependent kinase inhibitor 3)
- ATF3 (activating transcription factor 3)
- PIK3CD (phosphatidylinositol-4,5-bisphosphate 3-kinase catalytic subunit delta)
- VAMP4 (vesicle associated membrane protein 4)
- KIAA1586 (KIAA1586)
- LMX1B (LIM homeobox transcription factor 1 beta)
- NR2C2AP (nuclear receptor 2C2 associated protein)
- MRPS12 (mitochondrial ribosomal protein S12)
- DGKE (diacylglycerol kinase epsilon)
- NAGS (N-acetylglutamate synthase)
- EFNB2 (ephrin B2)
- CHSY3 (chondroitin sulfate synthase 3)
- SP1 (Sp1 transcription factor)
- DNLZ (DNL-type zinc finger)
- RNF26 (ring finger protein 26)
- EME1 (essential meiotic structure-specific endonuclease 1)
- TOR3A (torsin family 3 member A)
- IGFBP2 (insulin like growth factor binding protein 2)
- P2RX4 (purinergic receptor P2X 4)
- ZNF263 (zinc finger protein 263)
- FBXO17 (F-box protein 17)
- JPT1 (Jupiter microtubule associated homolog 1)
- PRG4 (proteoglycan 4)
- RBMS1 (RNA binding motif single stranded interacting protein 1)
- NAA38 (N-alpha-acetyltransferase 38, NatC auxiliary subunit)
- RNF167 (ring finger protein 167)
- RCE1 (Ras converting CAAX endopeptidase 1)
- BRF2 (BRF2 general transcription factor IIIB subunit)
- FGD1 (FYVE, RhoGEF and PH domain containing 1)
- KALRN (kalirin RhoGEF kinase)
- BMP8A (bone morphogenetic protein 8a)
- RNF41 (ring finger protein 41)
- HOXA10 (homeobox A10)

Low expression (99):
- NEB (nebulin)
- NAGPA (N-acetylglucosamine-1-phosphodiester alpha-N-acetylglucosaminidase)
- PCSK9 (proprotein convertase subtilisin/kexin type 9)
- CSNK1G3 (casein kinase 1 gamma 3)
- ACTBL2 (actin beta like 2)
- CNTNAP3 (contactin associated protein family member 3)
- IQCB1 (IQ motif containing B1)
- SLC10A4 (solute carrier family 10 member 4)
- MYOM2 (myomesin 2)
- ZMAT3 (zinc finger matrin-type 3)
- SCNN1A (sodium channel epithelial 1 subunit alpha)
- TANGO2 (transport and golgi organization 2 homolog)
- ZNF714 (zinc finger protein 714)
- SMIM19 (small integral membrane protein 19)
- TM7SF3 (transmembrane 7 superfamily member 3)
- LRIG3 (leucine rich repeats and immunoglobulin like domains 3)
- PSAP (prosaposin)
- F8A1 (coagulation factor VIII associated 1)
- CHKB (choline kinase beta)
- FTL (ferritin light chain)
- BDNF (brain derived neurotrophic factor)
- MRFAP1 (Morf4 family associated protein 1)
- MBOAT2 (membrane bound glycerophospholipid O-acyltransferase 2)
- IL10RB (interleukin 10 receptor subunit beta)
- LDB1 (LIM domain binding 1)
- DENND5A (DENN domain containing 5A)
- ABHD17A (abhydrolase domain containing 17A, depalmitoylase)
- TSPOAP1 (TSPO associated protein 1)
- TYSND1 (trypsin like peroxisomal matrix peptidase 1)
- ATXN7L3 (ataxin 7 like 3)
- LYPD3 (LY6/PLAUR domain containing 3)
- BOK (BCL2 family apoptosis regulator BOK)
- PAQR7 (progestin and adipoQ receptor family member 7)
- VAV1 (vav guanine nucleotide exchange factor 1)
- NACC2 (NACC family member 2)
- RNF168 (ring finger protein 168)
- IRAG1 (inositol 1,4,5-triphosphate receptor associated 1)
- SLC39A11 (solute carrier family 39 member 11)
- PIP (prolactin induced protein)
- DOCK11 (dedicator of cytokinesis 11)
- SH3BP5L (SH3 binding domain protein 5 like)
- CCDC158 (coiled-coil domain containing 158)
- TJAP1 (tight junction associated protein 1)
- RBL2 (RB transcriptional corepressor like 2)
- MMACHC (metabolism of cobalamin associated C)
- ZMYM6 (zinc finger MYM-type containing 6)
- ZNF526 (zinc finger protein 526)
- NF1 (neurofibromin 1)
- MIIP (migration and invasion inhibitory protein)
- NPDC1 (neural proliferation, differentiation and control 1)
- RCN1 (reticulocalbin 1)
- ZBTB6 (zinc finger and BTB domain containing 6)
- CCNQ (cyclin Q)
- SDCCAG8 (SHH signaling and ciliogenesis regulator SDCCAG8)
- SMOX (spermine oxidase)
- TNS1 (tensin 1)
- SLC35A3 (solute carrier family 35 member A3)
- BHLHA15 (basic helix-loop-helix family member a15)
- PCGF3 (polycomb group ring finger 3)
- MAP3K20 (mitogen-activated protein kinase kinase kinase 20)
- DMWD (DM1 locus, WD repeat containing)
- KIF21B (kinesin family member 21B)
- NDUFAB1 (NADH:ubiquinone oxidoreductase subunit AB1)
- MCFD2 (multiple coagulation factor deficiency 2, ER cargo receptor complex subunit)
- ATP9B (ATPase phospholipid transporting 9B)
- BMP4 (bone morphogenetic protein 4)
- ZNF195 (zinc finger protein 195)
- ENO1 (enolase 1)
- ZNF557 (zinc finger protein 557)
- RALGAPA1 (Ral GTPase activating protein catalytic subunit alpha 1)
- ATP5IF1 (ATP synthase inhibitory factor subunit 1)
- SLC25A37 (solute carrier family 25 member 37)
- RAMAC (RNA guanine-7 methyltransferase activating subunit)
- CYBA (cytochrome b-245 alpha chain)
- PPT2 (palmitoyl-protein thioesterase 2)
- TSPAN3 (tetraspanin 3)
- HGFAC (HGF activator)
- ERICH1 (glutamate rich 1)
- JRK (Jrk helix-turn-helix protein)
- S100A6 (S100 calcium binding protein A6)
- ACTB (actin beta)
- DST (dystonin)
- LRP4 (LDL receptor related protein 4)
- FAM110A (family with sequence similarity 110 member A)
- FAM3A (FAM3 metabolism regulating signaling molecule A)
- KLF3 (KLF transcription factor 3)
- PCBD2 (pterin-4 alpha-carbinolamine dehydratase 2)
- ABHD2 (abhydrolase domain containing 2, acylglycerol lipase)
- PTMS (parathymosin)
- KLF13 (KLF transcription factor 13)
- ABTB3 (ankyrin repeat and BTB domain containing 3)
- CASTOR2 (cytosolic arginine sensor for mTORC1 subunit 2)
- TMEM97 (transmembrane protein 97)
- GATAD1 (GATA zinc finger domain containing 1)
- DES (desmin)
- TMEM208 (transmembrane protein 208)
- GVINP1 (GTPase, very large interferon inducible pseudogene 1)
- CDPF1 (cysteine rich DPF motif domain containing 1)
- MRPL33 (mitochondrial ribosomal protein L33)
